Organism: Homo sapiens
Source: Harmonizome dataset Carcinogenome Chemical Perturbation Carcinogenicity Signatures
Set type: small molecule perturbation
Association: gene-small molecule perturbation associations by differential expression of gene following small molecule perturbation
Measurement: gene expression by L1000 assay

Increased expression (41):
ABCC5, E2F2, SLC27A3, RPP38, NOTCH1, NFATC4, CSK, CCNF, WDTC1, MLLT11, EPHA3, ANO1, MCM3, INPP4B, RAB11FIP2, SATB1, LYN, CXCR4, CIAO3, CBR3, PLSCR1, CLPX, NR3C1, DNMT3A, NTNG2,
HOXC5, DYNLT3, STIMATE, ADO, DNAI1, GSTZ1, NOL3, RPL39L, VAV3, OR10J1, BAD, P4HTM, MYOZ3, HOXC4, LTA, LCN2

Decreased expression (22):
- CDKN1B (cyclin dependent kinase inhibitor 1B)
- TARBP1 (tRNA guanosine 2 -O-methyltransferase TARBP1)
- DNAJA3 (DnaJ heat shock protein family (Hsp40) member A3)
- VAT1 (vesicle amine transport 1)
- THAP11 (THAP domain containing 11)
- PSMG1 (proteasome assembly chaperone 1)
- LDHD (lactate dehydrogenase D)
- CCNB1 (cyclin B1)
- HSPB1 (heat shock protein family B (small) member 1)
- PLEKHJ1 (pleckstrin homology domain containing J1)
- PSMB10 (proteasome 20S subunit beta 10)
- SLC7A5 (solute carrier family 7 member 5)
- TM9SF3 (transmembrane 9 superfamily member 3)
- MAP4K4 (mitogen-activated protein kinase kinase kinase kinase 4)
- FGFR4 (fibroblast growth factor receptor 4)
- MAP7 (microtubule associated protein 7)
- EIF5 (eukaryotic translation initiation factor 5)
- IARS2 (isoleucyl-tRNA synthetase 2, mitochondrial)
- LSM5 (LSM5 homolog, U6 small nuclear RNA and mRNA degradation associated)
- NIT1 (nitrilase 1)
- NVL (nuclear VCP like)
- ECH1 (enoyl-CoA hydratase 1)

Gene set: CRCGN012_HEPG2_24H:E13
cyclohexanone 41.6 um perturbation at 24 h in HEPG2 (Carcinogenome)
